# BRD-K10207760_Lasalocid sodium salt_PC3_6.0_h_10.0_um

Organism: Homo sapiens
Source: Harmonizome dataset LINCS L1000 CMAP Signatures of Differentially Expressed Genes for Small Molecules
Set type: small molecule perturbation
Association: gene-small molecule associations by differential expression of gene following small molecule perturbation
Measurement: gene expression by L1000 assay

Increased expression (27):
- ACKR3 (atypical chemokine receptor 3)
- ADAM12 (ADAM metallopeptidase domain 12)
- AKR1C3 (aldo-keto reductase family 1 member C3)
- ASS1 (argininosuccinate synthase 1)
- BHLHE40 (basic helix-loop-helix family member e40)
- CALR (calreticulin)
- CRABP2 (cellular retinoic acid binding protein 2)
- DDIT4 (DNA damage inducible transcript 4)
- DNMT3A (DNA methyltransferase 3 alpha)
- FADS1 (fatty acid desaturase 1)
- FCGBP (Fc gamma binding protein)
- HMGCS1 (3-hydroxy-3-methylglutaryl-CoA synthase 1)
- IGFBP6 (insulin like growth factor binding protein 6)
- INSIG1 (insulin induced gene 1)
- ITGA5 (integrin subunit alpha 5)
- JUN (Jun proto-oncogene, AP-1 transcription factor subunit)
- KCNJ16 (potassium inwardly rectifying channel subfamily J member 16)
- PCK2 (phosphoenolpyruvate carboxykinase 2, mitochondrial)
- PIM1 (Pim-1 proto-oncogene, serine/threonine kinase)
- SPINT2 (serine peptidase inhibitor, Kunitz type 2)
- SQSTM1 (sequestosome 1)
- SYBU (syntabulin)
- TGIF1 (TGFB induced factor homeobox 1)
- TPSAB1 (tryptase alpha/beta 1)
- UGDH (UDP-glucose 6-dehydrogenase)
- VEGFA (vascular endothelial growth factor A)
- ZIC1 (Zic family zinc finger 1)

Decreased expression (31):
- SERPINA1 (serpin family A member 1)
- NNMT (nicotinamide N-methyltransferase)
- STK17A (serine/threonine kinase 17a)
- SOX9 (SRY-box transcription factor 9)
- ID3 (inhibitor of DNA binding 3)
- STAP1 (signal transducing adaptor family member 1)
- BEX3 (brain expressed X-linked 3)
- ALDH1A1 (aldehyde dehydrogenase 1 family member A1)
- DCUN1D4 (defective in cullin neddylation 1 domain containing 4)
- GCH1 (GTP cyclohydrolase 1)
- ID1 (inhibitor of DNA binding 1)
- CD59 (CD59 molecule (CD59 blood group))
- LEF1 (lymphoid enhancer binding factor 1)
- 1060P11.3
- MRPS2 (mitochondrial ribosomal protein S2)
- HP (haptoglobin)
- HBB (hemoglobin subunit beta)
- TMEM165 (transmembrane protein 165)
- S100A12 (S100 calcium binding protein A12)
- CLU (clusterin)
- PCCB (propionyl-CoA carboxylase subunit beta)
- DMAC2L (distal membrane arm assembly component 2 like)
- CAST (calpastatin)
- GSTM3 (glutathione S-transferase mu 3)
- HMGN3 (high mobility group nucleosomal binding domain 3)
- SGK1 (serum/glucocorticoid regulated kinase 1)
- AREG (amphiregulin)
- TUBB2A (tubulin beta 2A class IIa)
- RGS2 (regulator of G protein signaling 2)
- TGFBR2 (transforming growth factor beta receptor 2)
- KRT14 (keratin 14)
